Screen: Cell-essential genes in MOLM-13
Species: Homo sapiens
Database: BioGRID ORCS
Cells: MOLM-13 (Acute Myeloid Leukemia Cell Line)
Setup: Timecourse, 10 Doublings
Phenotype: cell proliferation
Library: CRISPRn phosphatase domain library (Vakoc, 2022) (CRISPRn, knockout, Cas9)
Format: Pool, negative selection
Genes scored: 217
Analysis: Log2 Fold Change (L2FC)
Hit criterion: Score.1 (Log2FC) < -1.25
Study: Polyanskaya SA (2022), PMID 35021089

Hits (17):
- PTPMT1 (protein tyrosine phosphatase mitochondrial 1): Log2FC -7.73
- TIMM50 (translocase of inner mitochondrial membrane 50): Log2FC -7.29
- PPP2CA (protein phosphatase 2 catalytic subunit alpha): Log2FC -7.19
- PPP4C (protein phosphatase 4 catalytic subunit): Log2FC -5.71
- SSU72 (SSU72 homolog, RNA polymerase II CTD phosphatase): Log2FC -5.2
- CTDSPL2 (CTD small phosphatase like 2): Log2FC -4.86
- PNKP (polynucleotide kinase 3'-phosphatase): Log2FC -3.7
- SACM1L (SAC1 like phosphatidylinositide phosphatase): Log2FC -3.59
- PPM1D (protein phosphatase, Mg2+/Mn2+ dependent 1D): Log2FC -3.48
- PTPN11 (protein tyrosine phosphatase non-receptor type 11): Log2FC -3.44
- RNGTT (RNA guanylyltransferase and 5'-phosphatase): Log2FC -3.04
- PPP6C (protein phosphatase 6 catalytic subunit): Log2FC -2.66
- CTDP1 (CTD phosphatase 1): Log2FC -2.6
- PPP1CB (protein phosphatase 1 catalytic subunit beta): Log2FC -2.45
- DUSP12 (dual specificity phosphatase 12): Log2FC -1.81
- PTPN23 (protein tyrosine phosphatase non-receptor type 23): Log2FC -1.55
- PPM1G (protein phosphatase, Mg2+/Mn2+ dependent 1G): Log2FC -1.33
